# Torkinib_NCI-H2122

Organism: Homo sapiens
Source: Harmonizome dataset Tahoe Therapeutics Tahoe 100M Perturbation Atlas
Set type: drug perturbation
Association: gene-drug perturbation associations by differential expression of gene following drug perturbation
Measurement: gene expression by RNA-seq

Torkinib perturbation in NCI-H2122 cell line (Tahoe Therapeutics)

Increased expression (100):
- IGF2 (insulin like growth factor 2)
- KYNU (kynureninase)
- PDE4D (phosphodiesterase 4D)
- TXNRD1 (thioredoxin reductase 1)
- GRB10 (growth factor receptor bound protein 10)
- ARHGAP21 (Rho GTPase activating protein 21)
- ASPH (aspartate beta-hydroxylase)
- LMO7 (LIM domain 7)
- KRT17 (keratin 17)
- HSP90AA1 (heat shock protein 90 alpha family class A member 1)
- SPTBN1 (spectrin beta, non-erythrocytic 1)
- B2M (beta-2-microglobulin)
- GALNT2 (polypeptide N-acetylgalactosaminyltransferase 2)
- PARD3 (par-3 family cell polarity regulator)
- ANXA1 (annexin A1)
- SACK1A (scaffolding CK1 anchoring protein A)
- CD55 (CD55 molecule (Cromer blood group))
- OSMR (oncostatin M receptor)
- LAMC2 (laminin subunit gamma 2)
- HSP90B1 (heat shock protein 90 beta family member 1)
- NAMPT (nicotinamide phosphoribosyltransferase)
- ENO1 (enolase 1)
- UBE2H (ubiquitin conjugating enzyme E2 H)
- HSP90AB1 (heat shock protein 90 alpha family class B member 1)
- FNDC3B (fibronectin type III domain containing 3B)
- IGF2BP2 (insulin like growth factor 2 mRNA binding protein 2)
- VMP1 (vacuole membrane protein 1)
- EFNA5 (ephrin A5)
- PLAUR (plasminogen activator, urokinase receptor)
- MYOF (myoferlin)
- POTEF (POTE ankyrin domain family member F)
- MAP4K4 (mitogen-activated protein kinase kinase kinase kinase 4)
- AKR1C2 (aldo-keto reductase family 1 member C2)
- EXT1 (exostosin glycosyltransferase 1)
- LAMC1 (laminin subunit gamma 1)
- ISG15 (ISG15 ubiquitin like modifier)
- SLC7A11 (solute carrier family 7 member 11)
- F3 (coagulation factor III, tissue factor)
- FN1 (fibronectin 1)
- SLC12A6 (solute carrier family 12 member 6)
- SEPTIN9 (septin 9)
- STC1 (stanniocalcin 1)
- RBM47 (RNA binding motif protein 47)
- BACE2 (beta-secretase 2)
- VPS72 (vacuolar protein sorting 72 homolog)
- GLCCI1 (glucocorticoid induced 1)
- FUT8 (fucosyltransferase 8)
- ABCC3 (ATP binding cassette subfamily C member 3)
- PICALM (phosphatidylinositol binding clathrin assembly protein)
- ATP1B1 (ATPase Na+/K+ transporting subunit beta 1)
- RICTOR (RPTOR independent companion of MTOR complex 2)
- RPL26 (ribosomal protein L26)
- HSPD1 (heat shock protein family D (Hsp60) member 1)
- PTK2 (protein tyrosine kinase 2)
- RPL12 (ribosomal protein L12)
- PRPF40A (pre-mRNA processing factor 40A)
- ITGA3 (integrin subunit alpha 3)
- RFFL (ring finger and FYVE like domain containing E3 ubiquitin protein ligase)
- CLIC4 (CLIC family member 4)
- NFE2L2 (NFE2 like bZIP transcription factor 2)
- NPEPPS (aminopeptidase puromycin sensitive)
- CEP350 (centrosomal protein 350)
- SMAD3 (SMAD family member 3)
- BRIP1 (BRCA1 interacting DNA helicase 1)
- PTPRM (protein tyrosine phosphatase receptor type M)
- GRAMD1B (GRAM domain containing 1B)
- YWHAE (tyrosine 3-monooxygenase/tryptophan 5-monooxygenase activation protein epsilon)
- RPS14 (ribosomal protein S14)
- RCOR1 (REST corepressor 1)
- SOD2 (superoxide dismutase 2)
- JMJD1C (jumonji domain containing 1C)
- ELL2 (elongation factor for RNA polymerase II 2)
- AKR1C1 (aldo-keto reductase family 1 member C1)
- S100A10 (S100 calcium binding protein A10)
- ANTXR2 (ANTXR cell adhesion molecule 2)
- PPP1R15A (protein phosphatase 1 regulatory subunit 15A)
- GNPDA1 (glucosamine-6-phosphate deaminase 1)
- TUSC3 (tumor suppressor candidate 3)
- SSH2 (slingshot protein phosphatase 2)
- LRMDA (leucine rich melanocyte differentiation associated)
- ABL2 (ABL proto-oncogene 2, non-receptor tyrosine kinase)
- HLA-A (major histocompatibility complex, class I, A)
- FDPS (farnesyl diphosphate synthase)
- MT2A (metallothionein 2A)
- PM20D1 (peptidase M20 domain containing 1)
- STK24 (serine/threonine kinase 24)
- UBE3A (ubiquitin protein ligase E3A)
- CLIP1 (CAP-Gly domain containing linker protein 1)
- SCAF11 (SR-related CTD associated factor 11)
- RACK1 (receptor for activated C kinase 1)
- STAU2 (staufen double-stranded RNA binding protein 2)
- PITPNC1 (phosphatidylinositol transfer protein cytoplasmic 1)
- EIF4G2 (eukaryotic translation initiation factor 4 gamma 2)
- ZMIZ1 (zinc finger MIZ-type containing 1)
- RPS16 (ribosomal protein S16)
- SEMA4B (semaphorin 4B)
- AHNAK (AHNAK nucleoprotein)
- MACF1 (microtubule actin crosslinking factor 1)
- DLG1 (discs large MAGUK scaffold protein 1)
- EEF2 (eukaryotic translation elongation factor 2)

Decreased expression (100):
SPAG9, IFIH1, TRA2A, HSPA5, ATP2C2, FNDC3A, PPFIBP1, COPA, P4HB, MUC16, PAPOLA, NDRG1, TMEM165, ZFAND3, NR3C1, NPTN, CDK13, ARID4B, PDE10A, SEC31A, KPNB1, CREBBP, PABPC1, RTN4, SEMA3C,
PHLDB2, GNAS, RAB1A, MORC3, YME1L1, ANKRD28, PPP3CA, CDH13, KMT2E, RALA, RPS6KA5, ACTG1, KANSL1, P4HA1, TUFT1, AKAP12, PSD3, CPEB4, GNL2, HECTD4, ARHGEF4, EGR1, ZFC3H1, FRYL, MDM2,
SH3GLB1, GPCPD1, GIGYF2, ANKHD1, LUC7L3, RBM5, POU2F1, GLG1, MYO9A, FLNB, THSD4, MBD5, RPS6KC1, TANC1, SLMAP, UBR5, RBMS3, SMCHD1, CHD1, FGF13, CHORDC1, SVIL, TSC22D2, GBE1, VIM,
TNRC6C, TPP2, RABGEF1, PHLDA1, ZC3HAV1, PCCA, CBFA2T2, ATP2C1, FARP1, DIS3, PALS2, CTDSPL2, MRTFA, ATP2B1, ZNF451, DIP2B, ITCH, IQGAP1, ANXA3, HDAC4, RPLP0, AFF4, CCDC6, ADAMTS6, PHF21A
